Set: JAM3
Species: Homo sapiens
Database: Harmonizome dataset CM4AI KOLF21J CRISPRi Gene Perturbation Atlas
Description: junctional adhesion molecule 3. Tight junctions represent one mode of cell-to-cell adhesion in epithelial or endothelial cell sheets, forming continuous seals around cells and serving as a physical barrier to prevent solutes and water from passing freely through the paracellular space. The protein encoded by this immunoglobulin superfamily gene member is localized in the tight junctions between high endothelial cells. Unlike other proteins in this family, the this protein is unable to adhere to leukocyte cell lines and only forms weak homotypic interactions. The encoded protein is a member of the junctional adhesion molecule protein family and acts as a receptor for another member of this family. A mutation in an intron of this gene is associated with hemorrhagic destruction of the brain, subependymal calcification, and congenital cataracts. Alternative splicing results in multiple transcript variants.[provided by RefSeq, Apr 2011] (NCBI Entrez Gene Database, 83700)
Set type: gene perturbation
Association: gene-gene perturbation associations by differential expression of gene A following perturbation of gene B
Measurement: gene expression by RNA-seq

Increased expression (187):
OR9Q1, SHBG, ADRA1D, ARL13A, BHLHE40, SLC25A41, PCDHGA3, UBE2U, ANXA13, CCDC27, LAIR1, GPR83, MOGAT3, CDCP2, SLC22A2, C11orf42, RNF227, ZNF556, CRYAA, C8orf48, TNFSF4, SERPINE1, MBLAC1, EPPIN, ZFP57,
CRB1, EYA4, PGAM4, NXPH3, SCG2, COLEC10, CDH5, TMPRSS13, GJB3, ATOH8, GNRHR, AVP, ADAMTSL5, VCX, TRPV6, CD3D, OVCH1, GIMAP2, PTH2, KCNJ4, AADACL3, FGFR3, CPB2, TTPA, NPAP1,
FGF23, CSAG3, GATA2, OR8G1, GC, ASB5, OR6F1, SPRR2F, GPX5, H1-6, MYORG, SMIM40, MPIG6B, ODAPH, H2AC1, STPG3, CFAP276, FAM240C, ROPN1, FRK, OOSP1, PDE6C, AGTR1, KLHL35, FAM3D,
IL12RB1, ACOT1, PCDHA5, PTPRQ, PCDHB10, NXPE1, OR8D4, SCN10A, CD79A, CATSPER1, IL5, KLRF1, PGLYRP1, THSD8, PITX3, THBD, LYL1, SERPINA5, ALOXE3, WNT7A, HCLS1, PCDHGA4, EMP1, MAMDC4, PRDM4,
OR56A3, BRDT, CCL27, HS3ST1, KRT17, PLA2G4B, COL11A2, IL1B, SPMAP1, GJC2, MEPE, SERPINB4, RAB6C, ERVV-2, MYLK2, PSG1, LHX3, CDH17, SIGLEC11, PDCD1LG2, TH, CRYBA1, ABCB1, C8G, SFRP5,
HSPB8, TBC1D28, VTCN1, BIN2, PXT1, DEFB123, DNAH8, SPHKAP, TCN1, TGM3, IFNE, MT1A, PRAP1, IFNK, OR51I2, SYTL4, ADGRF5, ANKRD33, AQP10, ABCA10, MAEL, EPX, PASD1, SYTL5, MS4A12,
IL17B, IL17D, DDX4, TRPM5, FRZB, TET1, UFSP1, STK24, TAS2R31, LMF1, PTPN7, DR1, MTBP, FER1L6, KCNG3, GCNT2, SLC9B1, SLC12A2, ATAD2, VARS2, CD109, RCBTB1, DDX56, HAGHL, WDHD1,
FMO4, ZNF589, KIFC2, SLC25A21, STEAP3, ANKRA2, MZT2A, NHP2, EMC10, PEX1, USP53, ZSWIM5

Decreased expression (90):
- SLC13A5 (solute carrier family 13 member 5)
- TFF3 (trefoil factor 3)
- PRR19 (proline rich 19)
- FLT4 (fms related receptor tyrosine kinase 4)
- ANAPC2 (anaphase promoting complex subunit 2)
- MDH1B (malate dehydrogenase 1B)
- FRMPD2 (FERM and PDZ domain containing 2)
- DRICH1 (aspartate rich 1)
- CTNNB1 (catenin beta 1)
- FLI1 (Fli-1 proto-oncogene, ETS transcription factor)
- TBX15 (T-box transcription factor 15)
- UBA7 (ubiquitin like modifier activating enzyme 7)
- B3GNT8 (UDP-GlcNAc:betaGal beta-1,3-N-acetylglucosaminyltransferase 8)
- ANGPTL4 (angiopoietin like 4)
- LHX1 (LIM homeobox 1)
- GRXCR2 (glutaredoxin and cysteine rich domain containing 2)
- TMEM176A (transmembrane protein 176A)
- CFAP74 (cilia and flagella associated protein 74)
- TMEM225B (transmembrane protein 225B)
- TEX46 (testis expressed 46)
- CHCT1 (CHD1 helical C-terminal domain containing 1)
- CCER2 (coiled-coil glutamate rich protein 2)
- MYH2 (myosin heavy chain 2)
- IFT70B (intraflagellar transport 70B)
- GRID2 (glutamate ionotropic receptor delta type subunit 2)
- MC1R (melanocortin 1 receptor)
- KCNAB3 (potassium voltage-gated channel subfamily A regulatory beta subunit 3)
- ZNF597 (zinc finger protein 597)
- CES3 (carboxylesterase 3)
- SYTL3 (synaptotagmin like 3)
- EPN3 (epsin 3)
- ARMCX6 (armadillo repeat containing X-linked 6)
- CCDC183 (coiled-coil domain containing 183)
- PIH1D2 (PIH1 domain containing 2)
- EDN1 (endothelin 1)
- COL9A2 (collagen type IX alpha 2 chain)
- AMH (anti-Mullerian hormone)
- TPPP2 (tubulin polymerization promoting protein family member 2)
- MYO15A (myosin XVA)
- ZNF497 (zinc finger protein 497)
- DEFB134 (defensin beta 134)
- CYP4Z1 (cytochrome P450 family 4 subfamily Z member 1)
- CASQ1 (calsequestrin 1)
- MT1M (metallothionein 1M)
- ADAM28 (ADAM metallopeptidase domain 28)
- ATP5PO (ATP synthase peripheral stalk subunit OSCP)
- SLC45A3 (solute carrier family 45 member 3)
- GSTM3 (glutathione S-transferase mu 3)
- MRPL20 (mitochondrial ribosomal protein L20)
- BAK1 (BCL2 antagonist/killer 1)
- SRCAP (Snf2 related CREBBP activator protein)
- TSTD2 (thiosulfate sulfurtransferase like domain containing 2)
- ITCH (itchy E3 ubiquitin protein ligase)
- CROCC (ciliary rootlet coiled-coil, rootletin)
- OAZ2 (ornithine decarboxylase antizyme 2)
- CD101 (CD101 molecule)
- RASGRF1 (Ras protein specific guanine nucleotide releasing factor 1)
- TSNARE1 (t-SNARE domain containing 1)
- FHIP1B (FHF complex subunit HOOK interacting protein 1B)
- CRYZ (crystallin zeta)
- ARAP2 (ArfGAP with RhoGAP domain, ankyrin repeat and PH domain 2)
- PLAC1 (placenta associated 1)
- ZNF517 (zinc finger protein 517)
- INSYN2B (inhibitory synaptic factor family member 2B)
- ALOX12 (arachidonate 12-lipoxygenase, 12S type)
- IQUB (IQ motif and ubiquitin domain containing)
- ZCCHC10 (zinc finger CCHC-type containing 10)
- TEX14 (testis expressed 14, intercellular bridge forming factor)
- NPAS2 (neuronal PAS domain protein 2)
- PLEKHM1 (pleckstrin homology and RUN domain containing M1)
- SLCO1B1 (solute carrier organic anion transporter family member 1B1)
- GRHPR (glyoxylate and hydroxypyruvate reductase)
- SPATA20 (spermatogenesis associated 20)
- GXYLT1 (glucoside xylosyltransferase 1)
- GLIS3 (GLIS family zinc finger 3)
- DTNA (dystrobrevin alpha)
- IGSF3 (immunoglobulin superfamily member 3)
- BDH1 (3-hydroxybutyrate dehydrogenase 1)
- GCN1 (GCN1 activator of EIF2AK4)
- PPA1 (inorganic pyrophosphatase 1)
- ZSCAN21 (zinc finger and SCAN domain containing 21)
- EEF1A1 (eukaryotic translation elongation factor 1 alpha 1)
- NPC1 (NPC intracellular cholesterol transporter 1)
- VIPR2 (vasoactive intestinal peptide receptor 2)
- ZNF606 (zinc finger protein 606)
- NPTX1 (neuronal pentraxin 1)
- SNCG (synuclein gamma)
- HNRNPUL1 (heterogeneous nuclear ribonucleoprotein U like 1)
- RRP15 (ribosomal RNA processing 15 homolog)
- ZNF148 (zinc finger protein 148)
